Organism: Homo sapiens
Source: Enrichr library Sciplex Drug Perturbation Signatures 2025
Set type: genes differentially expressed after treatment with a drug or compound
Resource: https://jaspar.elixir.no/

Up-regulated or higher (497):
METTL15, ASH2L, VPS41, RAB1A, PBRM1, GTF2IRD2B, TBC1D5, DCAF6, CENPK, AGO2, TNRC6A, IKZF1, ROCK2, HBA1, ASAP1, UBE2H, CAB39, RHOT1, ABHD5, KDM7A, CNOT2, SYCP2, RIOK3, COPB2, DAAM1,
SRSF4, FBXL17, HEATR5B, KDM3B, ATP6V0E1, RAB3GAP2, MIMS2, PHKB, NEBL, AHCYL2, MEAK7, ATP9B, TAPBP, TEX2, ANO1, SLC4A1, MCM3AP, CYBRD1, GALNT6, PMEPA1, TRANK1, NIPAL3, R3HDM2, WDR26, ZDHHC17,
LDB2, UNK, HIP1, UBTF, POT1, SUMF1, HBA2, PRPSAP1, LGR4, UBXN2A, TPGS2, NPL, CNNM2, RANBP10, SGMS1, ANKRD27, HBZ, TJP2, ZMIZ1, SLC30A10, PIP5K1B, PDPK1, TTBK2, MED24, ASXL1,
MYO18B, UBAP1, GPD2, RAP1GDS1, UIMC1, RPS6KC1, MINDY3, SPTA1, CREB1, CLIC4, TRPM7, ANO10, ZNF638, KIFAP3, PDSS2, PAN3, MRPL13, DNAJC6, BSG, DPF3, EGFL8, TANGO2, ADNP, CDK13, YIPF4,
BICRAL, ERGIC2, ST3GAL2, UBE2B, TMCO1, C1GALT1, PIGM, ZC3H6, ARL17B, GYPB, NOSIP, PLCB1, MTMR3, SORBS1, ZCCHC24, MMS22L, OS9, ATAD2B, NCOR1, CLASP1, EPB41, ST8SIA6, CLSTN1, KMT2C, TRIM13,
CUL5, CDK19, RABGAP1L, UBN1, CREBRF, XRN1, NIPBL, WDHD1, PFKFB3, HBG2, EZH1, MPPE1, STIM1, MIGA1, PNISR, NSD3, NAPEPLD, TLCD4, TET1, ESYT2, NSMCE2, DENND1B, ULK1, ADD2, SLC44A5,
ATL2, GYPC, EEF2K, ATAD2, PIGU, TAF1, TMEM245, MARCHF8, N4BP2L2, WWOX, PIGQ, NPC1, SNX8, GCNT2, MAN1A1, YPEL1, PTK2, EYA3, MICU1, VRK2, TMEM135, IGSF1, DGCR2, RESF1, GCLC,
EXOC1, CAPN7, RPS20, RHCE, DENND4A, CCDC14, TRIP12, QKI, TAC4, SAP130, DMD, CD46, NBAS, ERCC1, SLC36A1, DENND1A, PLAG1, TEC, VPS13B, SPG11, SLC25A37, ZER1, XRRA1, SLC6A4, NSD1,
PLD3, GARRE1, FBXW11, ZNF292, PIEZO1, KRCC1, AGO4, JARID2, COL18A1, XPO7, TMOD1, FCHSD2, BAZ1A, PARVB, ZNF586, RORA, FOXK1, RHD, MOB1B, GPATCH2, TANC2, NIPSNAP2, BAZ2B, PPP3CB, ABO,
MAN2A2, CDYL, ABCB10, CADM2, MYL4, CFAP70, KCNAB2, PCDH9, CA12, TMEM131L, KLHL24, EVI5, NCAPG2, KAT2B, ELOVL6, ZCCHC7, CHORDC1, RREB1, FRMD4A, CCT2, RFX1, MYH10, SH3BGRL, ZNF609, ARFGEF1,
PTH2R, CR1L, FBXO38, CHST11, ABCC4, STYXL1, EPS15, EEIG2, CLASP2, UBE4B, VWA8, LTBP1, PCBD2, INPP5B, OGA, DCP1A, KANSL1, MFSD6, RSRP1, ANKRD12, VPS13D, SPECC1, CPQ, KDM6A, MAU2,
ANXA4, SBF2, DHTKD1, SKIC3, GTF2I, UBE2O, TNRC6B, PARP14, DMTN, USP40, SMARCC2, FAM184A, TRAM1, RBL1, ST3GAL3, MLXIPL, NSD2, WNK1, CAPZA2, HLCS, HS2ST1, FBXL4, QTMAN, ELP4, ZNF652,
ARHGAP28, TRIM24, KCNT2, BMPR2, KLHL32, PRKN, CLEC16A, IDH2, INSR, ALAS2, CCND3, MAPK14, DSCAM, SNX29, FAM117A, PIK3CA, DEPDC5, HERC4, BPTF, GALNT12, MAVS, NRXN3, MBD5, TMEM164, SLC6A9,
CAMKMT, EPB42, ELF2, ELL2, ARB2A, TPCN1, MFSD11, RNF24, LHFPL2, KDM4B, SEC22A, WIPF3, PHF21A, TFR2, ACACB, NEDD4L, ZFAND6, ALDOC, CRPPA, TESC, CPSF3, SSX2IP, KLHL23, WRN, PTTG1IP,
HSDL2, DIP2A, SCYL3, RHBDD1, POU6F2, GLB1, RAD21, SERGEF, FOXO3, SLC25A21, GPCPD1, ZBTB38, NCOA1, ATXN7L1, FBXL20, BRCA1, KDM2B, MBOAT2, SLC22A4, MCF2L2, ANKS1A, MBOAT1, TYW5, KRIT1, RAPGEF2,
CD58, HBG1, ABCB7, AKAP9, UPF2, BLVRB, VPS35L, INVS, SHLD1, GABPB2, ARHGAP12, PCNT, SLC11A2, TSPAN5, ATM, CASP8AP2, MACO1, ANKIB1, CLCN3, LLGL2, RNF19A, BLTP1, MOV10, SEPTIN6, RO60,
MTHFR, ZC3HAV1, SP3, CPOX, LPGAT1, CORO1B, PPP1R21, GLYAT, ADAMTS6, CCAR1, GYPE, ZNF346, GALNT10, ACSM3, BCAS3, TDRD3, CAMK2G, RELN, AREL1, LNPK, AGPAT4, ZNF431, STAT5B, OXSR1, DNA2,
EIF2AK1, ZBTB20, ARID3A, TTL, ENOSF1, MGST3, ATRX, GNGT1, ACD, DTL, AK1, EPRS1, BRAF, PHC3, SIK2, THSD4, GABPB1, ARID4B, ESPN, IQGAP2, ZNF76, TUBGCP3, GALNT5, CA8, MYLK3,
TFDP2, FANCI, KEL, PDE4D, UBE4A, GAPVD1, CBFA2T2, MFSD2B, ITSN2, CDC27, NPRL3, ORAI2, TRIM33, POLR2J3, SPATS2, CEP162, ACVR1, DNAAF9, MYO9B, CPED1, SFTPA2, OSBPL10, HIPK2, CHPT1, FHIT,
FAXDC2, KYNU, ATP11B, CTSB, ERMAP, GOLM2, FBXO34, PPP2R5E, WWP1, PPP1R12A, GTPBP10, RAD51B, NLRP1, TCF7L2, GIT2, CLTCL1, KCNJ15, ANK1, HBE1, UROS, RNF138, FOXN2

Down-regulated or lower (499):
AAK1, ABL1, ABL2, ACACA, ACBD6, ACSL4, ACTN4, ADAMTS14, ADAMTS3, ADGRB3, ADGRV1, AFDN, AFF1, AFF4, AFG2A, AGO3, AHCTF1, AHDC1, AHI1, AIG1, AKAP11, ALDH1A2, ALG8, ANAPC5, ANGPT1,
ANKRD11, ANKRD17, ANTXR2, APLP2, ARHGAP6, ARID1B, ARIH1, ARL15, ASPM, ATG10, ATP13A3, ATP1A4, ATP2A2, ATP2A3, BAZ1B, BCL2L1, BCOR, BIRC6, BLM, BMP2K, BRD4, BTBD7, BUB1, BZW2, CANX,
CAPN2, CAPZA1, CARD11, CASS4, CAVIN1, CBFA2T3, CBL, CBX5, CCDC57, CCDC88A, CCNY, CCT3, CCT4, CCT8, CDC123, CDC42BPA, CDC45, CDC73, CDCP1, CDK6, CELF1, CENPE, CENPF, CEP170, CEP290,
CEP350, CEP85, CEP85L, CEP95, CERS6, CERT1, CFAP161, CFH, CHCHD3, CHD1, CHD4, CHD7, CLINT1, CLIP1, CMBL, CMSS1, CNKSR3, CNST, COASY, COMMD10, COX8A, CPEB4, CPPED1, CREB3L1, CRKL,
CSMD1, CSNK2A2, CTDSPL, CTNNA1, CTPS1, CTSC, CYRIB, DAPK1, DCAF7, DDX10, DDX46, DDX56, DEK, DESI2, DHX9, DIAPH1, DIP2B, DLGAP3, DNAJC1, DNAJC5, DNM2, DNMT1, DNPEP, DOCK11, DROSHA,
DUSP16, DYNC1H1, E2F3, ECE1, ECPAS, EEA1, EEF2, EFTUD2, EGFL7, EHBP1, EIF1, EIF2B3, EIF3A, EIF3B, EIF3H, EIF4G1, EIF4G3, EIF5B, ELOF1, ELOVL5, ENO1, EPHB6, ERBIN, ESRRB, EXOC6,
EZH2, FAM135A, FAM13A, FAM168A, FAM171A1, FANCD2, FBXL13, FBXL5, FBXW7, FDPS, FGF13, FKBP5, FLNA, FNBP1, FNBP4, FNDC3B, FUS, GAB2, GAPDH, GART, GATAD2A, GBE1, GDI2, GFPT1, GIGYF2,
GLG1, GLUL, GMPR, GNPDA1, GON4L, HADHA, HDLBP, HEATR1, HIVEP1, HMBOX1, HMGA1, HNRNPD, HNRNPF, HNRNPU, HP1BP3, HSP90AA1, HSP90AB1, HSP90B1, HSPA4, HSPA5, HSPA9, HSPD1, HYOU1, IARS1, IGF2BP1,
IGF2BP3, ILRUN, IMMP2L, INTS9, IPO7, IPO9, IQGAP1, ITGA5, ITPR1, JMJD1C, KAZN, KCNQ5, KHSRP, KIF14, KIF2A, KMT2E, KPNB1, KRT8, KTN1, LAPTM4B, LBR, LDLR, LDLRAD3, LIN28B, LMBR1,
LOC112694756, LONP2, LRP12, LRP8, LRPPRC, LRRC61, LRRC8B, LSG1, LYN, LYPLA1, MACF1, MAML2, MAP2K1, MAP3K14, MAP3K5, MAP4K3, MAP4K4, MAPK1, MAPK8, MARCHF3, MARCHF6, MARCHF7, MBNL1, MDN1, MED13L,
MEF2C, MFGE8, MFSD12, MKI67, MKLN1, MLEC, MPZL1, MSH3, MSI2, MTCH2, MTCL2, MTOR, MUSK, MYB, MYO1D, NAA15, NAA25, NAP1L1, NAP1L4, NAV1, NCAM2, NCAPD2, NCOA3, NDUFAF2, NEMF,
NFATC3, NFIA, NLK, NMU, NOL10, NOL4L, NOL9, NOP58, NPM1, NR2F2, NR6A1, NUDT3, NUFIP2, NUP153, NUP205, NUP214, NUP93, OCIAD1, OLA1, OSBPL3, OSBPL8, OXNAD1, P2RX1, P4HA1, P4HB,
PABPC1, PAFAH1B2, PAICS, PARP1, PCED1B, PDIA3, PDLIM5, PDS5A, PHACTR4, PHTF2, PIK3CB, PITPNA, PKM, PKP4, PLCL1, PNPT1, POLR1A, POM121, POTEF, POU2F1, PPA1, PPARGC1B, PPP1R9B, PPP2R2A, PPP4R1,
PRAME, PRKCA, PRKCB, PRKDC, PRPF40A, PRRC2B, PRRC2C, PSMB7, PSMD2, PSME4, PTGES2, PTMA, PTP4A2, PTPN1, PTPN7, PUS7, R3HDM1, RAB11FIP1, RAB8B, RABEP1, RACK1, RANBP2, RAP1B, RARS2, RASSF3,
RBBP6, RBM15, RBM28, RBM39, RBM6, RBMX, RCOR1, REPS1, RERE, RHBDD2, RHOBTB3, RHOH, RNF149, RNF217, RPL14, RPL19, RPL23A, RPL37, RPL4, RPL7L1, RPL8, RPLP0, RPN2, RPRD1A, RPRD2,
RPS19, RPS4X, RPS5, RPS6KA3, RPS8, RPTOR, RRP1B, RSBN1L, RSF1, RSL1D1, SAMD4A, SAMSN1, SCAI, SCARB1, SCD, SCFD2, SCN9A, SEL1L3, SELENOF, SELENOI, SENP5, SERBP1, SERPINA2, SET, SETD5,
SFPQ, SH2B3, SIPA1L1, SKI, SLC16A1, SLC1A5, SLC20A2, SLC25A33, SLC25A5, SLC2A3, SLC38A1, SLC39A11, SLC5A3, SLC6A6, SLC6A8, SLC7A5, SLMAP, SMARCA4, SMCHD1, SMG6, SMIM44, SMYD3, SND1, SNX9, SON,
SORCS1, SORT1, SOX6, SPAG9, SPRED2, SPTBN1, SQLE, SRRM2, SSR3, ST6GAL1, STAT5A, STAU1, STIL, STON2, STRN3, STXBP5, SUPT3H, SUSD1, TAOK3, TASOR2, TCF12, TGFB1, TGOLN2, TIMP1, TLK1,
TM9SF4, TMBIM6, TMEM87A, TNPO1, TNPO2, TNPO3, TOP2B, TOX4, TPI1, TPM3, TPR, TRAP1, TRAPPC10, TRIM27, TRPC4AP, TUFM, TYW1, UBA6, UBE2L3, UNC13D, UQCRH, URB1, USP15, USP3, USP6NL,
USP8, UTP20, UTP4, VAPA, VARS1, VASP, VCL, VDAC2, VHL, VIM, VKORC1L1, WASF2, WDR43, WNT5B, XPO6, XPR1, YES1, YIF1B, YTHDF2, ZEB2, ZFAND3, ZFR, ZMYND8, ZNRF3

Gene set: K562 NILOTINIB 1ΜM 24H
